Leukaemic Ikzf1 Primes Malignancy GSE112124 1
Homo sapiens, Enrichr library RNAseq Automatic GEO Signatures Human

Study: GSE112124
Set type: genes differentially expressed between conditions of a GEO RNA-seq study

Up-regulated or higher (250):
ABLIM1, AC138969.4, ACCS, ADAMTS13, ADAT2, ADGRB1, ADNP2, ADRA2B, AMT, ANKS3, ANKS6, AP000769.1, APBB1, ARL5B, ARMCX3, ATP6V0A1, BCL3, BMP2K, BTG3, C17orf107, CA5B, CAPN12, CASP10, CBX6, CCDC6,
CCDC85C, CCNL1, CD82, CEP290, CNST, CRIP2, CYLD, CYP51A1, DDHD2, DDIT3, DENND11, DIP2B, DNAJB11, DPH1, DUSP10, DUSP2, DUSP8, ECHDC2, EIF1, EIF5, ERF, ETF1, ETV3, FAM107A, FAM53C,
FBXO7, FEM1C, FHIP2B, GABBR1, GAL3ST2, GET4, GFOD1, GINM1, GNL1, GOLGA8A, GZF1, HAPLN3, HAPSTR1, HBP1, HEATR5B, HEATR6, HECA, HEMK1, HES1, HES4, HIF1A, HMGCS1, HNRNPDL, IBA57, IDS,
IFFO2, IFRD1, IL11RA, IL1RAP, IMMP2L, INSIG1, INSL3, IRGQ, JMY, JUND, KAT2A, KCNC4, KCND1, KDM3A, KLF11, KLF9, KLHL15, L3HYPDH, LAMB1, LAMC1, LETM2, LMNA, LONRF1, LRATD2, LRRC56,
MAMDC4, MAP9, MAPK6, MATN1, MCF2L, MIDN, MLLT6, MOAP1, MRNIP, MRPL41, MTHFR, MXD4, NBPF15, NBPF26, NEU4, NIPAL2, NKPD1, NKX3-1, NLRC3, NR1D2, NR4A1, NR4A3, NRARP, NSUN4, NUMBL,
NXF1, OBSCN, OGT, OVGP1, P2RY11, PACS1, PAWR, PCED1A, PCYOX1L, PELI1, PER1, PGAP3, PIGA, PIK3C2A, PIK3IP1, PLA2G6, POFUT2, POLR3D, PRKCZ, PRR14, PRR7, PRXL2C, PSD, PTK2, PTS,
PYGM, QTRT1, R3HDM4, RAB11FIP4, RAB6B, RALGAPA1, RALGDS, RASA1, REL, RGPD5, RIC3, RICTOR, RIPK2, RLF, RNF103, RNMT, RP11-574K11.31, RP11-958N24.1, RP5-1187M17.10, RRP7BP, RSRC2, RUNX3, RYK, SAMD3, SARM1,
SDE2, SDR42E1, SERTAD1, SESN1, SESN2, SETBP1, SETD7, SGSM2, SKAP1, SKI, SLC17A9, SLC25A33, SLC25A36, SLC37A1, SLC4A8, SLC71A1, SMARCA2, SNED1, SNRK, SNX5, SPATA2L, SPON1, SPTY2D1, SQSTM1, SREBF1,
STARD4, SUCO, TACC1, TAF4B, TAMALIN, TATDN2P2, TFE3, TFG, TMEM88, TNFRSF10A, TNK1, TNNT3, TRMT1, TSC22D2, TSPAN17, TSPYL2, TTLL10, TXK, UBQLN1, USP20, VAMP2, VPS37B, WDR27, WDR74, WDR75,
WHAMMP2, WSB1, XKR6, ZBTB10, ZBTB2, ZBTB20, ZBTB21, ZC3H12A, ZC3HAV1, ZCCHC2, ZMAT1, ZMYND8, ZNF121, ZNF276, ZNF394, ZNF395, ZNF460, ZNF532, ZNF628, ZNF639, ZNF667, ZNF783, ZNF827, ZPR1, ZSCAN18

Down-regulated or lower (250):
ACTB, ACTL6A, ACTR2, AKAP12, ANLN, ANP32A, ANP32E, AP1AR, AP3M1, APBB1IP, API5, ARCN1, ARHGAP11A, ARL11, ARPC5, ARPP21, ASF1B, ASPM, ATP5MF, BAZ1B, BLM, BORA, BRCA1, BRD8, BRI3BP,
BUB1, BUB1B, C12orf75, CALM2, CAP1, CCNA2, CCND3, CCP110, CDC6, CDCA4, CDCA5, CDK1, CENPE, CENPF, CENPK, CEP128, CFL1, CHAF1A, CHAMP1, CHTF8, CIP2A, CIT, CKAP5, CLSPN, CLTC,
COPG1, CPSF2, CRYBG3, CTPS1, CYB5B, DAXX, DCAF7, DCK, DCP2, DCPH1, DHFR, DTL, DTX3L, E2F1, E2F2, ESPL1, EXO1, FANCI, FBXO5, FEN1, FOXM1, GINS1, GLRX, GNB1, GTSE1,
HDGF, HJURP, HMGB2, HMGN2, HMHB1, HNRNPF, HSPA8, IER3IP1, IFNAR1, IGLL1, INCENP, INIP, IQGAP3, KBTBD7, KIF11, KIF15, KIF18B, KIF22, KIF23, KIF2C, KIFC1, KNL1, KNSTRN, LCORL, LEF1,
LILRA2, LMBRD2, LMNB1, LRRC8C, MAD2L1, MAP10, MCM10, MCM3, MED20, MELK, MID1IP1, MKI67, MME, MPZL1, MRFAP1L1, MRPL35, MRPS6, MTCH2, MTNAP1, MXD3, MYBPH, MYD88, MYLK, NACC1, NCAPD2,
NCAPG, NCAPG2, NCAPH, NDC1, NEK6, NIF3L1, NPY, NRM, NRXN2, NSD2, NUCKS1, NUP43, NUP50, NUP62, NUSAP1, OBI1, ORC1, PAGR1, PAK2, PBRM1, PCBP1, PCLAF, PCNA, PHF6, PKMYT1,
PLK1, PLK4, POC1A, POLA2, POLD3, POLQ, PPP1CA, PPP1R14B, PPP1R18, PPP1R8, PPP3CB, PRR11, PYGO2, RAB10, RAB5B, RAB8A, RACGAP1, RAD51AP1, RAD54B, RAG1, RASD1, RBBP4, RBBP5, RBL1, RCAN1,
RCBTB2, RECQL, RECQL4, RFC2, RFC3, RFC4, RIMOC1, RMI1, RNPEP, RP11-673C5.1, RPS6KA1, RRM1, RRM2, SAPCD2, SDHD, SEC22B, SEPHS1, SERINC2, SH2D3C, SH3BP5L, SHCBP1, SLC25A24, SLC39A7, SLC71A2, SMARCD2,
SMC1A, SMC2, SMC4, SNAPC3, SNX20, SPAG5, SPCS2, SPDL1, SRP9, STK38, SUDS3, TASL, TCF19, TDP2, TFDP1, TK1, TMEM33, TMPO, TOP2A, TOP2B, TOR1A, TP53, TP53RK, TPX2, TRIM21,
TROAP, TSC22D4, TSN, TSNAX, TSPOAP1, TTC1, UBE2L3, UBR7, UCK1, UHRF1, USP1, UTP3, VDAC1, VPREB1, VTA1, WDCP, WDR76, WDR77, ZDHHC5, ZGRF1, ZNF22, ZNF322, ZNF367, ZNF70, ZWINT
